# GSE179880_9_v_5_e2f4_mouse

Organism: Mus musculus (genes given as human orthologs)
Source: Harmonizome dataset RummaGEO Gene Perturbation Signatures
Set type: gene perturbation
Association: gene-gene perturbation associations by differential expression of genes across RNA-seq samples from NCBI GEO
Measurement: gene expression by RNA-seq

p3 mice fibroblasts mrna strain c57bl/6 / skin fibroblast untreated vs e2f4 sh1 mrna strain c57bl/6 / skin fibroblast knockdown shrna (RummaGEO, )

Increased expression (113):
GDPD2, PAMR1, COPZ2, H1-2, CACNG7, LMTK3, NPAS4, PPM1K, FZD6, NACAD, TLL2, SLC12A5, CD55, CPQ, SATB1, CBARP, UBE2U, THBD, NXN, SESN3, FHIP1B, PLEKHH2, SOD3, IRAG1, ECRG4,
DMRTA2, LRRC73, CISH, SHISA4, HNF4G, PDE7B, ZG16, MEDAG, MPP2, ADGRL2, BPHL, NRP1, P3H4, AKAP8L, HM13, ARNT2, CPT1C, POMGNT2, PTN, IL18RAP, PRKAR1B, SIRT5, KAT6B, ALDH4A1, NOTCH3,
SYNPO, DOCK6, VCAM1, SPMIP8, CD248, TMTC1, SLAMF1, SPATA32, CD38, CD24, PSRC1, ABCC5, KANK1, PCSK1N, TUSC2, PDE8B, PCMTD2, JMJD8, ALS2CL, PDE10A, AGGF1, JPH2, STMND1, ACAN, SFRP1,
RAB3C, PLA2G4A, NR4A1, DMPK, GDI1, GATA2, NCK2, SLC38A1, FOXC2, DISP1, CCDC28A, NID1, CRLF1, LTBP3, MYH10, OLFML2B, NEDD9, TNFRSF11A, CAMK1G, FAF2, IKBKE, EFNA3, AHR, AOX1, DPYSL3,
NMNAT2, NPR3, PRKAB2, TCTA, PCDHB15, SYTL2, GALNT11, PLAC8L1, MSTN, DOC2B, S100G, MEAK7, MAPRE3

Decreased expression (181):
RBBP5, EIF2S3, UVRAG, KIF4A, BID, UTP14A, B2M, ANP32E, RGL1, EPC2, LUZP2, GPNMB, TMPO, AMZ1, BAG1, WDR43, PRC1, AIMP2, QPCT, ADGRG1, HSPA9, MSTO1, MAD2L1, C18orf54, UBE2C,
VPS33A, NFATC2IP, TOP2A, ARMH4, SYNCRIP, MMP8, ATP8B1, CCT5, NDRG1, NMT1, TRIP13, MMP12, TLN2, SLC25A37, ARHGAP19, ATAD2, ANGPTL2, TARS1, IL1RAP, SASS6, NLRC5, SLC22A23, ATG3, SLC16A10, PCLAF,
DKK2, LMNB1, SLC27A1, ORC1, B3GALT5, NEDD4L, CTSS, NGFR, NRP2, TACC3, SEPTIN8, MYMK, CDC25C, ATP6V0D2, MCM6, ZC3HAV1, MRPS6, LRP2, NUP205, CENPH, FAM20A, TBC1D30, MYH3, CCNB1, KIF20A,
METAP2, PALS2, NCBP3, KNTC1, CCNA2, RRM1, SKA3, GAS2L3, PIWIL2, NCAPH, GTF2H1, ECD, KRT7, RRM2, CTSB, NDC80, LPCAT2, SAE1, EBNA1BP2, AURKA, KIF2C, CLDN5, ARHGDIB, NDC1, NCAPG,
TMCC3, DDX21, ATP6V1B2, RNF168, GSR, DNAJC8, BAZ1A, STAC2, NOP14, PBDC1, RELN, MELK, MYBPC1, CCNB2, ASS1, ETS1, KPNA2, SLC6A6, LVRN, CDK1, WDR3, NRCAM, SOX6, CDCA8, PLXND1,
KDR, DDX6, RORB, GJC3, NCAM1, HMCN1, IARS1, ZEB2, KIF11, SEC14L2, FAM53B, GDNF, RRAGD, WASHC2C, NIN, HMMR, LUC7L, PLK4, SERINC5, SNU13, CNKSR2, GAN, NSD2, EIF4A3, ITSN1,
KMT5A, RACGAP1, CEP55, GFRA3, BIRC5, MMP17, SLC20A1, CMKLR1, FADS3, AK6, NCAPG2, KCNAB2, PPFIA1, SEMA4F, P2RY12, NUF2, COL15A1, IL17RA, LGALS3, CYP4B1, LAYN, CIP2A, RUNX3, KLK9, SUV39H1,
STX3, ACTC1, PCNA, DNAJC2, FOXM1, SPATA13

Study: GSE179880
Link: https://rummageo.com/term-search?q=GSE179880
